Organism: Homo sapiens
Source: Enrichr library LINCS L1000 Chem Pert
Set type: genes differentially expressed after treatment with a drug or compound
Resource: https://clue.io/

Up-regulated or higher (25):
ADAM23, ANKRA2, APOE, BRD3OS, CASP1, COLGALT2, CREB1, CTRB2, DTX2, EFCAB11, EIF1AX, EPAS1, HEBP1, HIC2, HLF, HLTF, L1CAM, NRG1, PPP2R5D, PREPL, RAD50, RETREG2, ST7, TAF1A, TMEM97

Down-regulated or lower (13):
ADGRB1, AGXT, AKT1, AKT3, ASPH, BAHD1, BRCA2, CCDC92, CDK10, FAM50A, KYAT3, NPRL2, TSPYL4

Gene set: CPC008 PC3 24H-BRD-K16940042-10.0
